Organism: Homo sapiens
Source: Enrichr library LINCS L1000 Chem Pert Consensus Sigs
Set type: genes differentially expressed after treatment with a drug or compound
Resource: https://maayanlab.cloud/sigcom-lincs/#/Download

Up-regulated or higher (245):
MUC5AC, DNAJC12, GSTZ1, PPP1R1A, CD52, PRDX3, PTPN7, HMMR, IDI1, CDC37L1, NME7, WASL, LDHB, ALDH2, EXPH5, TARP, SAR1B, KCNN3, LSP1, NMB, TDO2, UCHL1, KLF9, ENC1, ALDH3A1,
MMP7, RBP1, DPYD, MB, TNFAIP8, MREG, TFPI, PRKACB, CNPY3, GPSM3, MLF1, NRGN, EPHA4, SC5D, TOR1AIP1, ACP5, IPO13, TMPRSS4, BPIFA1, PLPP3, RDX, NUP50, CD163, LPL, MUC4,
DLST, CD37, RNF167, CLDN10, GNA15, DES, FAM107A, ZMIZ1, PPIF, COL4A5, SPTSSA, SLC38A6, SMAD1, MBP, PCNA, CTSD, SLN, EXOSC4, CORO1A, EPHX1, AQP3, HOXB2, GUCY1A1, MAP1A, RXRA,
ENO3, PGC, NCKAP1L, MSRB1, RGL1, TSPAN6, TM7SF2, ID4, TAGLN2, TIMP3, HOPX, CTSS, POLR2I, PON3, SORD, CXCL13, NUSAP1, SH3BGR, EIF5, S100P, MYLK, HLF, GPER1, GSTP1, ARL3,
TPD52L1, NOTCH3, DAPK1, ESD, SLC25A14, LRRC17, PPP3CB, ELK3, TCEAL1, G6PD, SLC1A1, IPCEF1, TPST1, HTRA1, GNG11, ZBTB16, PNMA2, KLHDC3, SLA, MMP8, LRIG1, THEMIS2, IL2RG, BEX4, SPATS2,
PJA2, FHL1, AGR2, HAT1, RPL36AL, TCEAL9, STEAP1, CCDC47, GPRC5A, F3, ADD3, LPAR1, BPI, SNAP25, PTGES, SLC25A46, RETREG1, CLC, CHP1, PECR, PCLAF, GUCY1B1, PRPF19, RAB13, TRAPPC3,
ARID5B, SLC25A12, MKKS, RAMP1, DBT, TPM4, ERGIC2, CA12, AK4, CPVL, ATP6V1D, YME1L1, RPA3, DMAC2L, SMYD3, FKBP14, LTB, DEFA4, ARG2, FGG, SCP2, CRYM, GPX3, LTF, TLN1,
BCAP29, ALCAM, RGS4, DNM1L, CFH, ARRB2, TUBA4A, MFAP4, SASH3, PLN, MYH10, IL6ST, LCN2, GEM, PFKM, DLGAP5, MAOA, GCAT, ITM2A, LGALS3BP, FN1, LAPTM4B, MT1X, SOD2, TSPYL5,
DHFR, TESC, NDRG2, ARMCX2, WFDC2, MSMB, PHTF2, MNAT1, ADAMTS1, PITPNC1, SDF2L1, BCL11B, PALLD, FGGY, SCG2, MTHFD1, CRELD2, PLTP, CAPN1, F2R, SLPI, MAGT1, NME5, RSL1D1, SCEL,
MRPL40, NSA2, IRS2, DCAF6, SPARCL1, PRKCQ, CRK, ASCL1, ADK, GANAB, F2RL1, GULP1, CSRP2, TSPAN1, ACTN1, S100A9, MELK, RHOH, CCL20, AMPD3

Down-regulated or lower (244):
LRP8, KRT20, DUSP2, PTX3, MSANTD2, ZNF512B, ISG15, REV3L, KHDC4, NDNF, P3H2, POSTN, RGS3, TIMM17B, PROM1, TXN, CDH1, SPP1, MTMR11, KDM5D, USP6NL, MYBL1, YTHDC2, PLAGL1, PRKDC,
NOTCH2NLA, COL14A1, ANXA2, DAB2, NINL, NR2C1, FGF9, PLEKHF2, LSM5, INSM1, PDZK1, VTCN1, PAPSS2, TFF3, APLP2, HERC5, DACH1, SNCA, DDX21, WFDC1, RASA4, DHRS2, PUF60, CARD10, CCDC22,
TMSB15A, EIF1AY, DDAH1, SATB2, OSBPL10, ARGLU1, SERPINE2, DMTF1, NDRG1, VCAM1, IFI27, HSPA6, TGFA, CLTB, PODXL, PSMD11, FZD5, ALG13, CDIPT, CCNG2, ASS1, MARCKS, PAN2, KANK1, CCL2,
CDK5RAP3, LGR4, CDH17, CX3CR1, BMP6, DDX17, UCP2, ODC1, LYZ, AMIGO2, MTCL1, RRAS2, PLXNA1, MAN1A1, SRGN, EPHB2, SYCP2, RHBDF1, USP22, TNFRSF21, GOLGA8A, EZR, LGALS3, MGP, RUFY3,
VCL, RABEP2, KRT19, ELAC2, PDGFA, SCGB1D2, S100A2, LGR5, COL9A3, ADGRG6, ADARB1, ARHGEF40, SLC7A1, AKR7A2, INHBB, RBM6, MAMLD1, PELI1, PLEKHA5, FSTL1, RPL10, STX3, SLC20A1, CSAD, HLA-DOB,
CYP1A1, MTF2, AHNAK, CCN2, NKTR, EPB41L3, VDAC1, S100A10, TMEM131, XK, MMP3, PFDN4, DKK1, BAMBI, ZNF83, PTBP2, ANPEP, REV1, VEGFA, RSRP1, PDLIM1, KLF11, MED1, LPCAT1, DDX3Y,
SCD, HEPH, CCNJ, LASP1, TRIM44, NID1, TM4SF1, SLC3A1, METRN, TBL1XR1, CRIP1, USP3, SEMA6A, FUBP1, SEC14L1, TBX3, ENTPD4, MPPED2, SPATS2L, MXRA5, F13A1, MMP12, CANT1, PSAT1, HOXC6,
ZNF395, PHIP, CACNA1D, FGFR1, PARP12, WT1, STX16, TLE1, FBP1, PLSCR3, TGFBI, MX1, OGT, PMEPA1, DIDO1, STAR, TSC22D2, GRIA2, CRYBG1, TFF1, RPS4Y1, SCGB2A2, TTC39A, SCRIB, ADIRF,
PNISR, GNAI1, MX2, SH3YL1, ASNS, UBE2E3, PTH2R, FARP1, ARL4A, PTCH1, ALB, KRT8, VAMP1, GDPD5, TMEM268, TNS3, GPC3, NPR3, PABPC4, SLCO3A1, MAB21L2, AMOTL2, COL2A1, SERPINA1, PTGER4,
USP9Y, SERPINB9, RFX5, CHAC1, KRT23, TAF1D, FABP1, ALDH1A2, GREB1, SPOCK1, ZBTB20, RBM26, DHRS11, UCKL1, CARMIL1, PRP4K, MATN2, IRAK1, COL5A2

Gene set: Piclamilast
